Gene set: CPC006 VCAP 24H-wortmannin-10.0
Species: Homo sapiens
Database: Enrichr library LINCS L1000 Chem Pert
Set type: genes differentially expressed after treatment with a drug or compound
Resource: https://clue.io/

Up-regulated or higher (12):
- AASS (aminoadipate-semialdehyde synthase)
- ABCA1 (ATP binding cassette subfamily A member 1)
- ADRA1A (adrenoceptor alpha 1A)
- ARAP2 (ArfGAP with RhoGAP domain, ankyrin repeat and PH domain 2)
- CHD3 (chromodomain helicase DNA binding protein 3)
- EPHA3 (EPH receptor A3)
- GCAT (glycine C-acetyltransferase)
- IDH2 (isocitrate dehydrogenase (NADP(+)) 2)
- KBTBD11 (kelch repeat and BTB domain containing 11)
- NEU2 (neuraminidase 2)
- PCK2 (phosphoenolpyruvate carboxykinase 2, mitochondrial)
- ZNF451 (zinc finger protein 451)

Down-regulated or lower (81):
- ABHD2 (abhydrolase domain containing 2, acylglycerol lipase)
- ACTB (actin beta)
- ADAM5 (ADAM metallopeptidase domain 5 (pseudogene))
- AKR1C1 (aldo-keto reductase family 1 member C1)
- AMD1 (adenosylmethionine decarboxylase 1)
- ANKRD27 (ankyrin repeat domain 27)
- ANKRD36BP2 (ankyrin repeat domain 36B pseudogene 2)
- ANXA5 (annexin A5)
- APAF1 (apoptotic peptidase activating factor 1)
- APOE (apolipoprotein E)
- ARL1 (ARF like GTPase 1)
- ASB1 (ankyrin repeat and SOCS box containing 1)
- ATP5MJ (ATP synthase membrane subunit j)
- ATP6V0A1 (ATPase H+ transporting V0 subunit a1)
- ATXN2L (ataxin 2 like)
- BAD (BCL2 associated agonist of cell death)
- BTN3A1 (butyrophilin subfamily 3 member A1)
- C2CD2 (C2 calcium dependent domain containing 2)
- CD47 (CD47 molecule)
- CD86 (CD86 molecule)
- CDKL5 (cyclin dependent kinase like 5)
- CES3 (carboxylesterase 3)
- CFLAR (CASP8 and FADD like apoptosis regulator)
- CHIC2 (cysteine rich hydrophobic domain 2)
- CLDN9 (claudin 9)
- CNIH1 (cornichon family member 1)
- CNOT4 (CCR4-NOT transcription complex subunit 4)
- COA1 (cytochrome c oxidase assembly factor 1)
- COL5A1 (collagen type V alpha 1 chain)
- DAXX (death domain associated protein)
- DBN1 (drebrin 1)
- DCAKD (dephospho-CoA kinase domain containing)
- DDOST (dolichyl-diphosphooligosaccharide--protein glycosyltransferase non-catalytic subunit)
- DOK4 (docking protein 4)
- DUSP3 (dual specificity phosphatase 3)
- EDA2R (ectodysplasin A2 receptor)
- ELMO1 (engulfment and cell motility 1)
- ESRRA (estrogen related receptor alpha)
- FERMT2 (FERM domain containing kindlin 2)
- FGFR2 (fibroblast growth factor receptor 2)
- FOLH1 (folate hydrolase 1)
- FRAT1 (FRAT regulator of Wnt signaling pathway 1)
- FRAT2 (FRAT regulator of Wnt signaling pathway 2)
- FUBP1 (far upstream element binding protein 1)
- FXYD3 (FXYD domain containing ion transport regulator 3)
- GABRG2 (gamma-aminobutyric acid type A receptor subunit gamma2)
- GATA3 (GATA binding protein 3)
- GFI1B (growth factor independent 1B transcriptional repressor)
- GK (glycerol kinase)
- GPATCH3 (G-patch domain containing 3)
- GRK3 (G protein-coupled receptor kinase 3)
- GTF2A1 (general transcription factor IIA subunit 1)
- GUCA2B (guanylate cyclase activator 2B)
- GUCY1A2 (guanylate cyclase 1 soluble subunit alpha 2)
- H2AZ2 (H2A.Z variant histone 2)
- HROB (homologous recombination factor with OB-fold)
- LAGE3 (L antigen family member 3)
- LSR (lipolysis stimulated lipoprotein receptor)
- LYRM1 (LYR motif containing 1)
- MYL9 (myosin light chain 9)
- OXCT1 (3-oxoacid CoA-transferase 1)
- PAFAH1B3 (platelet activating factor acetylhydrolase 1b catalytic subunit 3)
- PIP4K2B (phosphatidylinositol-5-phosphate 4-kinase type 2 beta)
- PKLR (pyruvate kinase L/R)
- PLXNA1 (plexin A1)
- PSME2 (proteasome activator subunit 2)
- RFPL2 (ret finger protein like 2)
- RGS5 (regulator of G protein signaling 5)
- RPA1 (replication protein A1)
- RPL18 (ribosomal protein L18)
- SCP2 (sterol carrier protein 2)
- SIKE1 (suppressor of IKBKE 1)
- SLC22A1 (solute carrier family 22 member 1)
- SLC3A2 (solute carrier family 3 member 2)
- SMC4 (structural maintenance of chromosomes 4)
- SSTR3 (somatostatin receptor 3)
- TIMM17B (translocase of inner mitochondrial membrane 17B)
- TRAM2 (translocation associated membrane protein 2)
- WNT7A (Wnt family member 7A)
- WSB2 (WD repeat and SOCS box containing 2)
- ZC2HC1C (zinc finger C2HC-type containing 1C)
